Gene list: Sorted Bone Marrow Endothelial GSE137649 1
Species: Mus musculus
Database: Enrichr library RNAseq Automatic GEO Signatures Mouse
Study: GSE137649
Set type: genes differentially expressed between conditions of a GEO RNA-seq study

Up-regulated or higher (250):
Ighv2-5, Rps2-ps6, Hsd17b2, Tnfaip3, Igkv4-90, Abcc10, Spint1, Zfyve9, Fhip1a, Igkv1-122, Igkc, Ighv3-4, Ms4a2, Igkv17-127, Slc41a3, Irgm1, Mpp4, Igkv12-46, Rnps1-ps, Tgm2, Klk1b14-ps, Sfi1, Tnfrsf4, Cyp19a1, Strip2,
Mtarc1, Ncoa4-ps, Zfp983, Igkv4-70, Klk1b27, Tasl2, Tnfrsf25, Cfap96, Atp8b5, Abca3, Foxr1, Ptpn5, Rimbp3, Gm7367, Gpr31b, Lrrn4, Btn1a1, Rps27a-ps2, Frrs1l, 4930507D05Rik, Apbb1, Cd36, Krt80, Pla2g4e, Cfap53,
Podnl1, Ankdd1a, Apol11b, Cd274, Trbv13-2, Slc6a20a, Kcnc3, Rnf152, Igkv4-59, Ighv5-12, Muc13, Ccl19, Prss41, Trbv15, Ighv9-3, Cyria, Irgq, Dusp5, Vsig4, Vmn1r-ps128, Kcne4, Ift56, Itpr2, Gbp6, Spock2,
Dusp16, Gm43218, Trim7, Fbxw17, Shank2, Clnk, Smpdl3b, Fer, Cd300ld3, Fcrl5, Dok2, Phlpp1, Nr1h3, Ccl8, Igkv1-117, Sirpb1a, Wnt6, Cdc42ep2, Gm5828, Zbtb32, Nr4a2, Treml4, Gm5859, Slc2a6, Bcl2a1d,
Igkv12-44, Arnt2, Xk, S1pr5, Cacna1i, Dnah12, Gucy2e, Cdk14, Atp6v0c-ps2, Ighv1-15, Cd300ld, Gm13547, Slc7a7, H2-Oa, Stap1, Rps11-ps1, Tgtp2, Alox8, Trpc2, Pmaip1, Alas2, Rpl3l, Zfp618, Gm6139, Igkv3-10,
Rora, Pilra, Pde4b, Pdcd1lg2, Phf11b, Acoxl, Lgi1, Syne4, Gpr55, Cd300e, Farp1, Adgre4, Gsdma2, Fcgr4, Retnla, Gm973, Tmem45a2, Rph3al, Cxcl10, Slc35d2, Plxnb1, Igkv3-4, Ccr7, Hpdl, Prr5l,
Afdn, Lypd5, Asph, Izumo1r, Mreg, RP23-354L18.8, Ighv1-71, Gm3375, Gbp2b, Kras, Igkv4-80, Agpat4, Lpcat2, Grb7, Chst10, Gm6311, Tmem121b, Ocln, Zfp112, Nfkbiz, Ly6a, Tent2-ps1, Nadk, Ak7, Hfe,
Igkv6-15, Rhof, Pde12, Fpr2, Il9r, Rgs16, Fcamr, Gbp2, Pdcd1, Rap1gap2, Igkv4-79, Scrn1, Saxo6, Gdf3, GM10719, Xkr6, Klk1, Cd5, Ighv2-3, Zfp369, Igsf9, Nherf2, Ace, Scrg1, Ctla4,
Adamts15, Cap2, Traf1, Igkv4-53, Gm15823, Tnfrsf1b, 1110032F04Rik, Il12rb1, Noxo1, Ighv2-2, Syn3, Gjb2, Asb2, Lrig1, Igkv9-120, Trbv2, Spata13, Mark1, Csf1r, Ighv4-1, Igdcc4, Ttc39b, Abhd6, Adgrl3, Mrip-ps,
Rdh1, Faah, Mettl27, Fgr, Meiob, Ip6k3, Igkv1-135, Ehd3, Gm2606, Cd5l, Thrb, Trpa1, Gm5421, Dedd2, Tent5c, Gan, Ttbk1, 9930012K11Rik, Ccr8, Dzip1l, Gm21778, Nr4a1, Or11a3-ps1, Igkv14-100, Rps2-ps10

Down-regulated or lower (250):
1700020L13Rik, 2610524H06Rik, 4930579G24Rik, A930033H14Rik, Acsl3, Adam28, Adra2b, Ak8, Akr1b10, Akr1b8, Alg8, Ankrd63, Aplnr, Apold1, Aqp3, Atg4c, Atp6v0d2, AU041133, B3gnt6, Btnl9, C1galt1c1, Cadm2, Cbfb, Ccdc138, Ccdc25,
Ccdc3, Ccdc91, Ccl7, Ccm2l, Ccn6, Ccnf, Ccr2, Cd209e, Cd300ld5, Cd300lg, Cdadc1, Cdc7, Cdr2l, Cep55, Clec4b2, Col3a1, Cracr2b, Crb1-ps, Cyp39a1, Ddx59, Depdc1a, Dhx34, Crp, Dnajc12, Gpt,
Dr1, Duxbl1, E4f1, Eef1akmt3, Epha10, Epha7, Esrrg, F13a1, Fancc, Fgf23, Gadd45a, Ggh, Glt1d1, GM10717, Gm11212, Gm11353, Gm12345, Gm12537, Gm12693, Gm12918, Gm14434, Gm15148, Gm15427, Gm1604a, Gm18180,
Gm18186, Gm2810, Gm29094, Gm37493, GM45233, Gm5776, Gm5960, Gm8839, Gm9790, Gm9964, Gng14, Gnptg, Gpc6, Gpr3, Gpr62, Grb14, Gsdmc4, Gulp1, H1f3, H2ac13, H2ac5-ps, H2bc22, H2bc9, H3c15, Hmgb1-ps3,
Hnrnph3, Hnrnpll, Hrct1, Hsd3b7, Hyal2, Id4, Ift54, Igfbp2, Ighv1-52, Ighv10-3, Il17re, Inhbb, Inka2, Ipp, Jph1, Kank1, Kcnj8, Kif13a, Kifc2, Lilra6, Llph-ps2, Lmnb1, Lonrf3, Lsmem1, Mapk8,
Matn4, Mcf2l, Mcfd2, Mfsd2a, Mmp14, Mmp19, Mphosph8, Ms4a6d, Msr1, Myo18b, Myo6, Nbn, Nek2, Nfib, Nfyb, Nlrc4, Npr3, Nrep, Nrk, Ogfrl1, Or10aa1, Pamr1, Paqr4, Parp2, Pcdh17,
Pcsk6, Pla2g4d, Pnn, Pnp, Pop1, Ppp1r21, Ppp1r3e, Ppp3cb, Prc1, Prmt9, Pros1, Prpf38b, Rab12, Rad17, Ramp2, Rarres2, Rasd1, Rasl11b, Rbm3-ps, Rbmx2, Rchy1, Rcn3, Renbp, Rgcc, Rgs18,
Rhobtb3, Rhox8, Riok1, Rnase10, Rnf5, Rnps1, RP23-145I16.3, RP23-325D10.3, RP23-92D22.3, Rpl36-ps3, Rps2, Sack1a, Samd1, Schip1, Scnn1a, Septin7, Sgk3, Slc67a1, Sltm, Smarcd3, Smim10l1, Snx6, Socs6, Spata1, Stx7,
Stxbp6, Tbx15, Tdg-ps, Tdg-ps2, Tent2, Tfpi, Tgfa, Tgfbi, Tmem156, Tmem170, Tmem178, Tmem25, Tmem254, Tmem38b, Tmpo, Tpm1, Trim5, Tspan17, Tspoap1, Ttll7, Tubb1, Tusc3, Ugdh, Ugt1a6a, Unc5a,
Vps26a, Vps4a, Vta1, Wdhd1, Wnk2, Xkr5, Yaf2, Zbtb12, Zcwpw1, Zfp1003, Zfp1008, Zfp213, Zfp273, Zfp429, Zfp455, Zfp456, Zfp493, Zfp541, Zfp692, Zfp758, Zfp874a, Zfp965, Zfp995, Zfp998, Zpbp
